K562 AZ 960 10NM 24H
Homo sapiens, Enrichr library Sciplex Drug Perturbation Signatures 2025

Set type: genes differentially expressed after treatment with a drug or compound
Resource: https://jaspar.elixir.no/

Up-regulated or higher (499):
ABCC4, ACADM, ACER3, ACSM3, ACTG1, ACTR3C, ACVR1, ADAM10, ADAMTS3, ADNP, AFTPH, AGPAT3, AK1, AKAP9, AKIRIN2, ANK1, ANKRD17, ANKRD28, AP3D1, APOE, APPBP2, ARHGAP12, ARHGAP35, ARHGAP6, ARID1A,
ARID4B, ARIH1, ARL5A, ASXL2, ATF5, ATF6, ATP1B3, ATP2B1, ATRX, ATXN2, BABAM2, BAZ1A, BBS9, BCAS3, BDP1, BET1L, BICD1, BIRC6, BMP2K, BMPR2, BOD1L1, BPTF, BRCA1, BRIP1, BRWD3,
BST2, BTAF1, BTBD9, CAAP1, CALR, CATSPERB, CCDC47, CCNY, CD24, CD320, CD55, CDC27, CDC42BPA, CDC42BPB, CDC73, CDK13, CDK19, CDKAL1, CELF1, CEMIP2, CENPB, CEP250, CEP350, CHCHD3, CHD6,
CHKA, CHML, CLEC16A, CLIP1, CLSTN1, CMC1, CMC2, CNOT4, CORO1C, COX6A1, COX6C, CPEB4, CPQ, CPSF6, CRADD, CREB1, CREB3L2, CREBBP, CRK, CRPPA, CSDE1, CSNK1A1, CST3, CTDSPL2, CTNNB1,
CTSD, CUX1, DCAF7, DCTN2, DCUN1D4, DDI2, DDX39A, DDX56, DENND4A, DENND4C, DHRS3, DHX29, DIAPH3, DIPK1A, DMXL2, DNAJB6, DOT1L, DPY19L4, DSCAM, DSPP, EDEM3, EEF2, EIF4E, EIF4G3, EIF5B,
ENOSF1, EPAS1, EPB41, ESR1, EVI5, EVL, FAF2, FAM13B, FAM178B, FAM193B, FAM222B, FAR1, FBXO34, FBXW7, FGF13, FLNA, FMNL3, FNBP1, FTH1, FUT8, GALNT5, GAPDH, GATA3, GATAD2B, GCLC,
GFRA1, GLCCI1, GLG1, GMPS, GNPDA1, GPBP1, GPC6, GPR107, GPRC5A, GRB2, GREB1, GTF2IRD1, HACD3, HBG1, HBG2, HBZ, HDAC7, HERC2, HILPDA, HIVEP1, HM13, HMCES, HMGXB3, HNRNPA1, HNRNPA3,
HNRNPF, HNRNPU, HS3ST3A1, HSP90AB1, HSPA5, HSPG2, IARS1, IGF1R, IGF2BP3, IGFBP5, INTS6, INVS, IQCB1, ITM2C, JPT1, KCNK1, KDELR1, KDM2B, KDM4C, KHSRP, KIAA0232, KIAA1958, KIF2A, KLHL22, KPNA2,
KRR1, KRT18, KRT19, KRT8, KSR1, LARGE1, LIMS1, LNX1, LRBA, LRIG2, LTBP1, LZIC, MACF1, MACROD2, MAML2, MAN1A1, MAP3K1, MAP4K3, MAP7, MARK2, MAX, MCM6, MED10, MED13, MESD,
MGAT5, MICAL2, MKLN1, MLEC, MLPH, MMP12, MOB1B, MORF4L2, MPG, MRPL13, MRTFB, MSI2, MYH9, MYLIP, MYO1D, MYOF, NALF1, NAPG, NCOA1, NDUFAF6, NDUFS5, NECTIN2, NEDD1, NEK7, NETO2,
NF1, NFAT5, NIPBL, NKTR, NLK, NOSIP, NPEPPS, NR2F2, NR3C1, NRBP1, NRCAM, NUDT4, NUMA1, NUMBL, OCIAD1, OGFOD1, OSBPL9, PA2G4, PACS1, PAFAH1B2, PAN3, PARD6B, PCSK6, PDCD4, PDE4A,
PDE8A, PDIA3, PDLIM5, PDS5A, PDSS2, PDZD8, PELI1, PEX14, PHC3, PHIP, PHYKPL, PIP4K2A, PIP5K1A, PKM, PLCB4, PLEKHM2, PLXDC2, POLD1, PPARGC1B, PPDPF, PPM1D, PPM1H, PPP1CA, PPP1R12B, PPP2R2A,
PPP3CA, PPP3CB, PRAME, PRCC, PRDX5, PRKAR2B, PRKCA, PRKRIP1, PRPSAP1, PRR16, PRRC2B, PSTPIP2, PTH2R, QPRT, R3HDM2, RAB11FIP3, RAB3GAP2, RABEP1, RABGAP1L, RABGEF1, RACK1, RAP1A, RAP1B, RAPGEF1, RAPGEF2,
RBBP6, RBM39, RCHY1, RHOBTB1, RHOBTB3, RHPN2, RICTOR, RLF, ROCK2, RORA, RPL12, RPL13A, RPL23, RPL23A, RPL27, RPL28, RPL30, RPL32, RPL37A, RPL4, RPL7A, RPL8, RPLP0, RPLP1, RPLP2,
RPS12, RPS14, RPS18, RPS2, RPS21, RPS24, RPS3, RPS6, RPS6KB1, RPS8, RRBP1, RSRC1, RSRP1, RUNX1, RYBP, SAMD8, SARAF, SCAF8, SDCCAG8, SEC23A, SEC24D, SELENOF, SELENOI, SEMA3C, SENP5,
SEPTIN6, SERINC5, SIK3, SIPA1L1, SLC24A3, SLC25A21, SLC25A33, SLC38A1, SLC38A2, SLC39A11, SLC39A6, SLC7A2, SLMAP, SMARCA4, SMC4, SMC6, SMG5, SMG7, SMYD3, SNAP23, SNX14, SNX29, SOCS4, SORCS1, SORT1,
SOX6, SPAG9, SPC24, SPG7, SPIRE1, SPOP, SRBD1, SRPK2, SSH2, STAG2, STAT5B, STIM1, STX8, SULF2, SYNE2, SYTL2, TAC4, TAF12, TAGLN2, TANC2, TAPT1, TBC1D32, TBC1D5, TBL1XR1, TCF25,
TEAD1, TFF1, TFR2, TGFBR1, TGFBR3, THRAP3, THSD4, TIAM2, TIMP1, TJP1, TMED10, TMED3, TMEM120B, TMEM192, TMEM245, TMSB10, TOB2, TPI1, TPT1, TRIM27, TRIM37, TRNAU1AP, TRPS1, TSEN2, TSPAN5,
TTBK2, TXN2, TXNRD1, TYW1B, UBAP2, UBE2D2, UBE2E1, UBE2H, UBE2R2, UBE3C, UBE4B, UBR2, UNK, UQCC1, USP3, USP32, USP33, USP48, USP54, USP9X, VAPA, VCP, VPS72, WARS1, WASL,
WDR4, WNT5B, XBP1, YARS1, YIPF4, YWHAE, ZC3H13, ZCCHC7, ZFAND3, ZFHX3, ZFPM2, ZFR, ZMYM4, ZMYND8, ZNF106, ZNF195, ZNF217, ZNF33B, ZNF562, ZNF609, ZNF804B, ZNF846, ZNRF1, ZZZ3

Down-regulated or lower (499):
SYK, LRCH1, ZC3H4, HIRA, MFSD2B, ALG13, HPRT1, RBM15, GEN1, SEMA4B, MKI67, EPRS1, THADA, TTC28, NFIA, ARHGAP21, FNDC3B, MED25, ATAD2, HELZ, HNRNPR, TLN1, PTPRA, AKAP8L, PCLAF,
CMBL, RHAG, UBE3D, PFKFB4, NUP54, TCERG1, STAU1, SCAF11, ARL8B, UCK2, AP2B1, LRRC8B, TFCP2, NSD2, GCLM, PPM1E, DHDDS, ACSF3, SSBP3, TUBB6, SFXN1, RPL27A, GAK, CCT4, KMT2A,
NPRL3, FBXO42, SCFD2, SPATS2, FOSL1, HERC4, MBD4, MEIS2, UBE2L3, ZNF3, MYO9B, REPS1, SMARCC1, PUM2, TICRR, NMU, PSME4, UCHL5, MYCBP2, AFG2A, CBX5, MBOAT7, BRD4, CASP8AP2, YTHDC2,
CAPZB, DHRS7B, RHEB, MACC1, TNFAIP8, MTCL2, CEP128, SAFB, DIS3L, COMMD10, PSMB1, MTHFD1L, NCKAP1, GSE1, YES1, NOL10, ELL2, RNF24, CMSS1, MICU2, ARL15, COMMD1, HOMER1, TAF4B, PUM3,
PRKCB, SLTM, CEP192, MCM3AP, HSP90B1, PHKB, ACAP2, IREB2, JARID2, UBR4, SLC25A16, HSPA9, KCMF1, P2RX1, SREBF2, RPRD1A, FNBP4, ADGRB3, DARS1, LPIN1, ARF1, FASTKD1, QSER1, PRELID2, CALN1,
GALNT15, KLHDC10, CDK6, KHDRBS1, WSB1, TMEM50B, ZYG11A, FBXO5, TP53BP1, EGLN1, EIF3I, UBE4A, CCDC91, CDCA2, ADSS2, TBL1X, CLASP1, NPLOC4, CLIC4, DCAF10, PRKD3, QKI, STXBP5, TFRC, SETD2,
RBL1, TENM1, NSD3, SRP72, RANBP9, GART, POLE, EIF4G2, ST3GAL3, PPIP5K2, PRDX4, ADAMTSL4, ANAPC10, RSL24D1, QRICH1, CDK12, GAN, COMT, E2F3, ESYT1, CCDC88C, MICU1, ZCCHC8, KDM3B, TPX2,
CMTM4, LOC112694756, RNF216, URI1, ANKRD12, AIG1, TOX4, ITPR1, CENPU, PHLPP1, EHBP1, ACACA, GNL3, CAVIN1, ABI1, PIF1, LRIF1, P4HA1, ETFA, PFN1, ENO1, PRRC2C, HDLBP, WWP2, MCCC2,
EIF1AX, CHD8, LPIN2, FOXJ3, POLR2B, ZRANB3, MUSK, CCAR1, PRMT3, ZNF451, LDLR, RNF168, BAZ1B, CDC14A, PKN2, PNPT1, RPL6, ASH2L, PRKDC, PPP1R12A, PLCD1, ATF7IP2, POLA1, TTI1, TCP1,
SMARCA5, ENPP3, KNTC1, MRPS16, JMJD1C, KIDINS220, PSMA1, IMMP1L, DAPK1, MCM4, NUP214, ALDH1A2, PRP4K, TEX2, DLGAP5, LMNB1, ASH1L, PHGDH, THUMPD1, USP7, MAP2K1, KPNB1, ABHD2, XPC, AFG3L2,
SFPQ, SNX9, HMGCS1, CMIP, CEP57L1, BCL2L1, PACRGL, MECP2, PRMT5, EFTUD2, NUBPL, ACTN4, ATP2A2, LTN1, DSG2, CAMK2G, TNIK, SNAP29, MICAL3, ESYT2, KLHL23, UBR1, UBR5, MEIOB, TMEM33,
SPIDR, ARHGAP24, COA1, MITF, EZR, LARP1, UBE2J2, ZDHHC3, MAP3K7, HLCS, MGA, HELLS, DNAJC11, ITGB3BP, NAP1L1, TRAPPC10, RBPJ, CENPE, KIAA0586, FBXO11, AGO3, LASP1, METTL8, GFOD1, ZNF431,
VCL, ANGPT1, ITCH, TTC3, ZC3H3, MAU2, OLA1, LONP1, SPATA17, PHF14, SMARCA2, MAP3K5, N4BP2, IQGAP1, NRDC, RNGTT, CCDC57, ST3GAL2, CTSH, CDC42SE2, SON, DNM1L, IL15RA, CUL5, TBC1D22A,
SLC25A37, LBR, FDFT1, SLC7A11, CNKSR3, PDIA4, AKIRIN1, KCTD20, GALNT1, HIP1, IMMP2L, MYO18B, DIAPH1, MTR, NUP107, FANCD2, KIF14, LCORL, SLC35F2, MCFD2, SZRD1, MTMR3, SCLT1, EEF1D, WTAP,
RAB10, SQLE, EYA3, NFATC3, GAB3, R3HDM1, CAB39, ACSS2, PARK7, ZNF398, AFF1, ASCC3, RHOT1, SLC33A1, PDCD11, CENPF, SFMBT2, CEP295, SERBP1, TNRC6B, PTPN1, EPM2AIP1, CHST11, UBE2K, FAF1,
HCFC1, SETD3, VTA1, TAF1, LARS1, FDPS, SRSF4, PRKAR2A, MED15, SENP6, NBAS, TNPO2, EIF2S2, TXNIP, UBC, ERI3, INO80, CPED1, AXIN1, MBOAT2, INTS9, SCD, ZNF146, FAM13A, CBFA2T2,
MCM8, HERC1, IGF2BP2, WRN, CCS, XPO1, SLC7A1, HADHA, RAD23A, VWA8, CD151, ABL1, CEP170, MCM7, MLLT10, HMGCL, PPP2R5C, RTF2, HMMR, PTPN11, ABCF2, FSCN1, NSD1, ATP2B4, PEAK1,
STK4, ZC3HAV1, CFAP20DC, ASPM, ARHGAP11B, CUL4A, TSG101, KATNBL1, TAOK1, ZNF292, H3-3B, MAPKAP1, PPFIA1, AGO4, MTHFR, NDUFV1, UQCRH, CLIC1, UBAC1, RB1, CSNK2A2, TPM4, SND1, CPAP, PPM1G,
CDC45, FUS, ANP32A, BRAF, BRI3BP, GNAQ, GABRG3, TFB1M, TRMU, RPS11, STAT5A, ORAI2, OPA3, AHNAK, CDK1, DGCR8, NUDT5, FTL, STARD8, GDA, NQO2, PLCL1, ZNF215, STIL, GIPR,
MYO3B, SUPT20H, ORC3, ANLN, LATS1, SEC63, KDM4B, AATF, ERICH1, WWOX, SLC25A13, RRP1B, MED27, NOP58, SLC30A9, BCR, HSPA4, RBM26, FUBP3, ELOVL5, NMT1, RUFY2, SDHAF3, TPR
